LJP007 HCC515 24H-INK-128-1.11
Homo sapiens, Enrichr library LINCS L1000 Chem Pert

Set type: genes differentially expressed after treatment with a drug or compound
Resource: https://clue.io/

Up-regulated or higher (76):
ABCA1, ACVR1, ADD3, AKR1C1, AKR1C2, AKR1C3, ARHGEF3, ATP2B1, ATP9A, BEX1, CD46, CLEC2B, CPD, CST1, CXCL2, DEPP1, DUSP6, DYNLRB1, EPAS1, FN1, FOXN3, FTH1, FZD7, GM2A, GNS,
GPNMB, GPX4, GRN, H2AC25, ICAM1, IFITM1, IFRD2, IGF1R, IRS1, IRS2, KIF5C, KYNU, LAMP2, LTA4H, MAFB, MAP2K5, MAST4, MGAT4B, MN1, NEAT1, NFE2L2, NPC1, NPC2, NPTX2, NQO1,
PERP, PIGT, PNMA2, RASA1, RB1CC1, RBM47, RETREG2, RGS5, SCNN1A, SERPINA1, SHC1, SLC14A1, SLC39A8, SPRY1, SQSTM1, ST18, SULT1C2, TGIF1, TNS3, TPP1, TSC22D3, TSPAN4, TSPAN7, TXNIP, VAT1,
WDTC1

Down-regulated or lower (65):
SERBP1 HIRA IGFBP5 FGFR2 ATP1B1 HMGB2 GABRP GLIPR1 IGL EIF4A1 DDIT4 PCLAF SCGB2A2 PDE4B GEM TFF3 GINS1 JMJD6 BID PSPH CDC42 CASP7 LTF EPHA3 RGS2
YME1L1 CDC45 POLE2 PCNA PLOD2 PNP SLC5A6 TMEM45A CXCL8 PIK3R1 MYCBP CCL2 PUF60 NR2F2 NES SPINK5 EFEMP1 H2AX TNC FABP5 LMNB1 VCAN SERPINF1 MYBL1 SERPINA3
SRSF7 RAD23B TMEM123 IGHM SDF2L1 GINS2 MRPL19 PHLDA2 PSD3 NUSAP1 EZH2 CHIC2 CTPS1 PBK S100A4
